Gene set: CPC018 MCF7 24H-niclosamide-10.0
Species: Homo sapiens
Database: Enrichr library LINCS L1000 Chem Pert
Set type: genes differentially expressed after treatment with a drug or compound
Resource: https://clue.io/

Up-regulated or higher (155):
AASS, ABCA5, ABCC5, ABHD6, ACTG1, ADAMTS7, ADCYAP1, ADH5, ADIPOR1, AKR1C2, ALG12, AMACR, AMDHD2, ANGPTL2, AOX1, APEH, APMAP, APOC1, APOO, AQP7, ARHGEF3, ARID5B, ASIC2, ASRGL1, ATP11A,
ATP11B, ATP2B1, ATP2B3, ATRAID, ATXN2L, BATF, BHLHE40, C5, CA4, CACNG4, CACNG5, CALU, CAPN10, CARMIL1, CAV2, CAV3, CCDC106, CCDC144A, CCL18, CCL25, CCND1, CCR9, CD244, CDC14B, CDC42EP4,
CDC5L, CDHR1, CDKN2A, CEP68, CEP72, CEP76, CFH, CHD8, CHP2, CLIP1, CLN8, CLU, COL4A3, COMMD8, COX16, CPD, CPNE6, CRCP, CTNNAL1, CYLD, DDIT4, DHRS7, DICER1, DNAI2, DNAJB4,
DNMT3L, DNTTIP2, DPM2, DSG2, DYNLT1, EDEM3, EEF1E1, EIF1AX, EIF5B, ENPEP, ENSA, ERLIN1, ETV2, FAM149B1, FBXO9, FBXW10B, FDFT1, FERMT2, FOXC2, FOXF1, FUBP1, FZD3, GAPDH, GCAT, GCFC2,
GRM7, H2BC8, HAUS5, HDAC6, HEMK1, HEY1, HLA-DRA, HMX1, HNF4G, HOMER2, HSD17B11, HSP90B1, IQGAP1, IVNS1ABP, JPT2, LAP3, LMO4, MAP2K5, MAT2A, MIA2, NABP1, NPM1, NPM3, NPR2, PAX4,
PDLIM1, PKP3, PLCE1, PLS1, PMM2, PPIL2, PRKAG2, PTK2B, PYY, RAC2, RAD50, RAP1GAP, REEP5, SH3BP5, SLC25A13, SPAG7, STK38, STX1A, SYNGR3, TAF1A, TBC1D1, TMEM230, TRAPPC3, UBQLN2, UNC93B1,
UTP14A, ZNF148, ZWILCH, ZWINT, ZXDB

Down-regulated or lower (203):
GTPBP4, ATP5MJ, GPM6A, CNIH1, FRAT2, NRSN2, HROB, TOR1A, IKBKE, PPP1R13B, ATP9A, GRAMD1C, APAF1, LSR, RREB1, DDX27, GNPDA1, CDC14A, GFI1B, LAGE3, MYL9, GPATCH3, CPNE3, EIF4G1, PIP4K2B,
GUCA2B, ALOX12B, AMBRA1, ATP2A3, ACTB, CDC6, STAT5B, ACTR5, FLAD1, CTNNA1, GPLD1, FOLH1, ASB1, HADHB, REEP4, GMIP, ADAM3A, NET1, ARL3, GPX7, PRKACA, GNPTAB, CENPN, ASTN1, DYNLL1,
ITGB5, AMD1, CMPK1, H2BC5, CCL22, CMA1, CDC123, PSME2, COA1, DBN1, ANXA2, BCL6, ARID3B, GK, GNB3, KIFBP, GRK3, ABCD1, CREBBP, H2AC4, HNRNPC, CENPA, ADGRE3, NENF, NALF2,
ANAPC5, FXYD3, CAPRIN2, NIBAN1, BABAM2, OPLAH, BCAT1, CCT5, NRTN, ASB8, DPY19L2P2, ADAM5, EED, FUBP1, DAXX, FERMT2, CD7, APC2, FLJ11292, DSP, BTN3A1, PLXND1, AZGP1, BCAR3, RALA,
IKBKB, ALOX12, KIF14, PRUNE1, COL5A1, ASNS, OXCT1, ABCC6, APBB2, DEGS1, TFDP1, CES3, CXCL2, CYP1A1, HYOU1, HADHA, SACK1E, FCER2, HAMP, CDHR5, GML, CGA, GABPA, PTPN21, POP4,
CLEC5A, IL6, DNPH1, KNOP1, CDC16, ADSS2, DLX4, GATA3, TGFBR2, CD47, CD86, DCAKD, DNAJC4, ADCY1, GAP43, GUCY1A2, C2CD2, ST3GAL5, AMH, GABRG2, DNAJA2, GJB5, IL1B, APP, CDC14B,
EPHB1, CASP10, CLUL1, ARHGDIB, AP4S1, PAFAH1B3, ANXA3, RPN1, ARHGAP26, GPR161, BBS10, ACOT13, ANKRD2, GTF2A1, ATP6V1D, FRZB, CNOT4, LHX1, H2AC8, ARL1, C22orf31, PTPRK, ARMC8, LRRC41, EGFR,
CD84, FGF18, CDH18, DOT1L, ANKHD1, ATP8B4, GPR25, MAPK13, DUSP3, TIMM17B, GAS7, COPB2, ANKLE2, COL4A6, ARAP3, PTPRC, ELMO1, FRAT1, RRS1, UBE2L6, ZC2HC1C, ALAD, APPBP2, MIF, COX5B,
DNAAF1, CDKL5, GABPB1
